Organism: Homo sapiens
Source: Enrichr library RNAseq Automatic GEO Signatures Human
Set type: genes differentially expressed between conditions of a GEO RNA-seq study

Up-regulated or higher (250):
AADACL2, ABCA5, ABCA6, ABCA9, ACSS3, ADAMDEC1, ADAMTS3, ADCY8, ADGRB2, ADGRL1, ADORA1, AFAP1L2, AGRN, AKAP12, AL513122.2, AMIGO2, ANK2, APCDD1, APELA, APOD, APOE, APOL4, ARHGAP20, ARHGAP42, ARHGEF26,
ARHGEF3, ARMCX2, ART5, ATP9A, BCL2L11, BDKRB2, BEND7, BMP3, BTN3A1, BTN3A3, C1QTNF6, C1R, C1S, C2orf80, C4A, CASP1, CCDC102B, CCER2, CCN3, CCN4, CD302, CDKN1C, CDKN2A, CENPV, CFAP410,
CFH, CHDH, CHST2, CILP, CLIC6, CMTM3, COL11A1, COL13A1, COL21A1, COL27A1, COX7A1, CPE, CSGALNACT1, CTSO, CYP26B1, CYP27A1, CYP4X1, CYP7B1, DAAM2, DAPK1, DCHS1, DGLUCY, DHCR7, DHRS3, DNAH1,
DOK5, DPP7, DTX4, ECH1, ECHDC2, EFHD1, EFNB1, ELMO1, EN1, ETNK2, FAM43A, FAM89A, FAXDC2, FCGRT, FMOD, FNDC1, FRZB, FUCA1, GAA, GCH1, GEM, GJA1, GPNMB, GPR153, GPRC5B,
GRIA1, GRIA2, GRIK4, GSN, GULP1, GYPC, HIC1, HMGCS1, HOXC6, HTRA3, IDH1, IFI6, IFIH1, IFIT2, IFIT3, IGDCC4, IRAK3, ISOC1, ITGA1, ITPKB, KCNAB2, KDR, KIAA1549, KIAA1755, KIAA1958,
KIF13B, KIT, KLHL24, KLHL29, LGMN, LRIG1, LRIG3, LRP5, LRRC17, LRRC8B, LTBP3, LXN, MACROH2A2, MAFB, MAN1C1, MARCKSL1, MARK1, MDK, MEF2C, MEGF10, MEGF11, MELTF, MERTK, MFAP2, MITF,
MKX, MTA3, MYH10, MYO15B, NCALD, NEDD4L, NEFL, NFATC4, NGEF, NRP2, NTN1, NTN4, OAF, PAK3, PARP10, PARP14, PBXIP1, PCBP2P3, PCDH7, PCSK5, PCSK9, PDE1C, PDE3B, PDE4C, PDE7B,
PDPN, PHACTR1, PLA2G4A, PLA2G7, PLA2R1, PLEKHH2, PLPPR4, PLTP, PLXNB1, PODXL2, POU5F1, PPARGC1A, PPFIBP2, PPP1R12B, PRDX2, PREX1, PRICKLE1, PRIMA1, PRSS12, PTGFRN, QPRT, RADX, RGL1, RHOBTB1, RIPOR3,
ROBO2, ROR2, RSPO1, SCIN, SEMA4C, SEMA5A, SEMA6D, SESN3, SEZ6L2, SH3BGRL2, SHROOM4, SLC12A7, SLC2A11, SLC38A4, SLC8A2, SLC8B1, SMO, SMOC1, SOBP, SOCS1, SOX4, SPARCL1, STAT3, SULF2, SV2B,
SVIL, SYNDIG1, TAPBPL, TCN2, TFAP2E, TMEM132A, TMEM178A, TMEM200C, TMEM26, TNFRSF14, TNN, TP53INP1, TRIL, TSKU, TSPAN11, TSPAN9, UBA7, UNC79, VANGL2, VLDLR, VSIR, WBP1, WNT11, WWTR1, ZNF608

Down-regulated or lower (250):
ABL2, AC004231.7, ACTC1, ADCY7, AK5, ALCAM, ANLN, ARHGAP22, ARHGAP23, ASNS, ATAD2, ATOH8, ATP10A, ATP1B3, ATP8B1, AURKB, AXL, BCAT1, BDNF, BIRC5, BMPER, BRCA1, BRCA2, BUB1, BUB1B,
C12orf75, C18orf54, CCNA2, CD44, CD68, CDC42EP3, CDCA3, CDCA5, CDH2, CDK1, CENPI, CENPN, CENPO, CEP55, CHEK1, CIP2A, CKAP2, CKAP2L, COL5A3, CORO1C, COTL1, CRIM1, CRIP2, CRYAB, CSE1L,
CYTH3, DAB2, DCBLD2, DCK, DDAH1, DHFR, DIAPH3, DNMT1, DSP, E2F7, ECT2, EDIL3, ELL2, EMP1, ERCC6L, ESPL1, FANCD2, FANCI, FGF2, FGF5, FMN2, FOXM1, FZD6, GABBR2, GALNT10,
GARS1, GBE1, GEN1, GJC1, GPD2, GREM1, GTSE1, H2AX, H2AZ1, HAS2, HAUS6, HIP1, HJURP, HMGA1, HMGA2, HMGB2, HMOX1, ID2, IL7R, INHBA, IQGAP3, ITGA11, ITGA2, ITGA3, ITGA5,
ITGA6, KATNAL1, KCNC4, KCNK2, KCNMA1, KCNQ5, KIAA1549L, KIF11, KIF14, KIF15, KIF18A, KIF18B, KIF20B, KIF22, KIF23, KIF2C, KIF4A, KIFC1, KNTC1, LAYN, LMNB2, LRRC59, LRRFIP1, MACIR, MAD2L1,
MALL, MAP2K3, MCM4, MEAK7, MELK, MET, MICAL2, MICALL1, MKI67, MMP1, MMP3, MOXD1, MT1E, MTHFD2, MYBL1, MYBL2, MYO10, MYO1D, MYPN, NCAPG, NCAPG2, NCAPH, NCEH1, NDC80, NEK7,
NEMP1, NFASC, NIBAN1, NIBAN2, NIPAL3, NLN, NQO1, NRG1, NSD2, NT5E, NUF2, OXTR, PALM2AKAP2, PAPSS2, PAWR, PBK, PCLAF, PDCD1LG2, PDLIM5, PHLDA1, PLAUR, PLK4, PLP2, POC1A, POLQ,
PRC1, PRKG1, PRPS1, PRR11, PRRX2, PSG4, PSG5, RACGAP1, RAD18, RAD51AP1, RASA4, RASAL2, RBL1, RFWD3, RGMB, RIPK4, RNF182, RRAS2, RRM1, RRM2, S100A16, S100A4, S100A6, SDC1, SEMA7A,
SERPINE1, SGTB, SH2D4A, SH3BGRL3, SH3BP4, SHCBP1, SKA1, SKA3, SLC16A3, SLC17A9, SLC1A4, SLC20A1, SLC7A1, SLC7A11, SLC7A5, SMAD9, SMC2, SMS, SPAG5, SPC25, SPDL1, SSTR1, STC2, STIL, STK10,
STK17A, STX2, SYNC, TACC3, TAFA5, TCF19, TENM2, TK1, TMEM200A, TMOD2, TOP2A, TPX2, TRAK1, TRIP13, TRNP1, TSPAN13, TSPAN5, TTK, TUBB4B, UBASH3B, UHRF1, VEPH1, WDHD1, WNT5B, ZWILCH

Gene set: Next-Generation Dermal Transdifferentiated Otic GSE108905 1
Study: GSE108905
